Prestwick-860
Homo sapiens, DSigDB

Evidence: expression signature from Connectivity Map microarrays

Down in MCF7 cells (1):
- AP1S1 (adaptor related protein complex 1 subunit sigma 1)

Down in PC3 cells (3):
APP TAF15 ANP32A
